Gene list: CPC007 PC3 6H-ncgc00183690-01-10.0
Species: Homo sapiens
Database: Enrichr library LINCS L1000 Chem Pert
Set type: genes differentially expressed after treatment with a drug or compound
Resource: https://clue.io/

Up-regulated or higher (21):
NPR2, ADM, ANO10, PLCE1, NKAPD1, CMAS, DNAH17, ZC3H7B, NOSIP, ADH5, DOCK6, AP3D1, FLJ42627, CDC25B, CDK10, EPS8L2, GRN, ECEL1, NR3C1, BIRC2, CPNE6

Down-regulated or lower (31):
- AKR1C1 (aldo-keto reductase family 1 member C1)
- AMDHD2 (amidohydrolase domain containing 2)
- ASMT (acetylserotonin O-methyltransferase)
- ATF1 (activating transcription factor 1)
- ATP6V1D (ATPase H+ transporting V1 subunit D)
- BCLAF1 (BCL2 associated transcription factor 1)
- BEX4 (brain expressed X-linked 4)
- BNC2 (basonuclin zinc finger protein 2)
- CASKIN2 (CASK interacting protein 2)
- CCR3 (C-C motif chemokine receptor 3)
- CEP135 (centrosomal protein 135)
- CLDN7 (claudin 7)
- DKFZP434A062 (uncharacterized LOC26102)
- DYNLL1 (dynein light chain LC8-type 1)
- EPB41L1 (erythrocyte membrane protein band 4.1 like 1)
- FBLN1 (fibulin 1)
- HNRNPH3 (heterogeneous nuclear ribonucleoprotein H3)
- ILK (integrin linked kinase)
- POLR1HASP (POLR1H antisense, pseudogene)
- RAB3GAP2 (RAB3 GTPase activating non-catalytic protein subunit 2)
- TIMELESS (timeless circadian regulator)
- TM9SF3 (transmembrane 9 superfamily member 3)
- TRIB3 (tribbles pseudokinase 3)
- ZNF839 (zinc finger protein 839)
- ZNF84 (zinc finger protein 84)
- ZNF93 (zinc finger protein 93)
- ZNHIT1 (zinc finger HIT-type containing 1)
- ZNRF4 (zinc and ring finger 4)
- ZP2 (zona pellucida glycoprotein 2)
- ZPBP (zona pellucida binding protein)
- ZRSR2 (zinc finger CCCH-type, RNA binding motif and serine/arginine rich 2)
